# LY334370

Organism: Homo sapiens
Source: Harmonizome dataset DeepCoverMOA Drug Mechanisms of Action
Set type: drug perturbation
Association: gene-small molecule associations by differential expression of gene following small molecule perturbation
Measurement: protein expression by mass spectrometry

High expression (100):
- TSPAN3 (tetraspanin 3)
- MPDZ (multiple PDZ domain crumbs cell polarity complex component)
- CCT6B (chaperonin containing TCP1 subunit 6B)
- SBSN (suprabasin)
- SLC35A4 (solute carrier family 35 member A4)
- FRS2 (fibroblast growth factor receptor substrate 2)
- TMTC4 (transmembrane O-mannosyltransferase targeting cadherins 4)
- TIMM10B (translocase of inner mitochondrial membrane 10B)
- ZNF711 (ZFX family zinc finger ZNF711)
- ITFG2 (integrin alpha FG-GAP repeat containing 2)
- OGFRL1 (opioid growth factor receptor like 1)
- AP4S1 (adaptor related protein complex 4 subunit sigma 1)
- CNBP (CCHC-type zinc finger nucleic acid binding protein)
- ALKBH7 (alkB homolog 7, RNA demethylase)
- RNF13 (ring finger protein 13)
- MED8 (mediator complex subunit 8)
- INVS (inversin)
- EGFL7 (EGF like domain multiple 7)
- RUNDC1 (RUN domain containing 1)
- RNF115 (ring finger protein 115)
- ATXN2 (ataxin 2)
- ZNF428 (zinc finger protein 428)
- NCOA4 (nuclear receptor coactivator 4)
- ZNF561 (zinc finger protein 561)
- BOD1 (biorientation of chromosomes in cell division 1)
- AP5S1 (adaptor related protein complex 5 subunit sigma 1)
- COA5 (cytochrome c oxidase assembly factor 5)
- HES1 (hes family bHLH transcription factor 1)
- TIMM10 (translocase of inner mitochondrial membrane 10)
- VGLL4 (vestigial like family member 4)
- MYO19 (myosin XIX)
- ZNF446 (zinc finger protein 446)
- TFPI (tissue factor pathway inhibitor)
- CD63 (CD63 molecule)
- PPP2R2D (protein phosphatase 2 regulatory subunit Bdelta)
- ZNF146 (zinc finger protein 146)
- MICOS10 (mitochondrial contact site and cristae organizing system subunit 10)
- CMC2 (C-X9-C motif containing 2)
- PIM1 (Pim-1 proto-oncogene, serine/threonine kinase)
- TAX1BP1 (Tax1 binding protein 1)
- ACD (ACD shelterin complex subunit and telomerase recruitment factor)
- ZRANB1 (zinc finger RANBP2-type containing 1)
- MYO15B (myosin XVB)
- RABGGTB (Rab geranylgeranyltransferase subunit beta)
- H2AC18 (H2A clustered histone 18)
- SNAI1 (snail family transcriptional repressor 1)
- BRD8 (bromodomain containing 8)
- TSPAN33 (tetraspanin 33)
- RASSF3 (Ras association domain family member 3)
- TUB (TUB bipartite transcription factor)
- PCDH1 (protocadherin 1)
- PCGF5 (polycomb group ring finger 5)
- PFDN6 (prefoldin subunit 6)
- HIF1A (hypoxia inducible factor 1 subunit alpha)
- ADPRHL1 (ADP-ribosylhydrolase like 1)
- DCHS1 (dachsous cadherin-related 1)
- CCNDBP1 (cyclin D1 binding protein 1)
- PMF1 (polyamine modulated factor 1)
- GON7 (GON7 subunit of KEOPS complex)
- KATNIP (katanin interacting protein)
- IGFBP2 (insulin like growth factor binding protein 2)
- CPEB3 (cytoplasmic polyadenylation element binding protein 3)
- H2BC26 (H2B clustered histone 26)
- SCYL3 (SCY1 like pseudokinase 3)
- TADA2A (transcriptional adaptor 2A)
- ASPHD2 (aspartate beta-hydroxylase domain containing 2)
- CYP4V2 (cytochrome P450 family 4 subfamily V member 2)
- MT1X (metallothionein 1X)
- PRIMPOL (primase and DNA directed polymerase)
- METTL3 (methyltransferase 3, N6-adenosine-methyltransferase complex catalytic subunit)
- ZNF236 (zinc finger protein 236)
- NEIL1 (nei like DNA glycosylase 1)
- GAPDH (glyceraldehyde-3-phosphate dehydrogenase)
- RNF126 (ring finger protein 126)
- CYP1A1 (cytochrome P450 family 1 subfamily A member 1)
- PPP1R2B (PPP1R2 family member B)
- ZNF414 (zinc finger protein 414)
- GLI2 (GLI family zinc finger 2)
- RBMS1 (RNA binding motif single stranded interacting protein 1)
- ASDURF (ASNSD1 upstream open reading frame)
- MKNK2 (MAPK interacting serine/threonine kinase 2)
- LYST (lysosomal trafficking regulator)
- FKBP14 (FKBP prolyl isomerase 14)
- NUDT18 (nudix hydrolase 18)
- VSIR (V-set immunoregulatory receptor)
- JPT1 (Jupiter microtubule associated homolog 1)
- TIMP1 (TIMP metallopeptidase inhibitor 1)
- IL6ST (interleukin 6 cytokine family signal transducer)
- CAND2 (cullin associated and neddylation dissociated 2 (putative))
- TSC22D4 (TSC22 domain family member 4)
- CUX2 (cut like homeobox 2)
- ACTB (actin beta)
- KRAS (KRas proto-oncogene, GTPase)
- UHMK1 (U2AF homology motif kinase 1)
- RAB28 (RAB28, member RAS oncogene family)
- ALDH3B1 (aldehyde dehydrogenase 3 family member B1)
- MADD (MAP kinase activating death domain)
- BLOC1S6 (biogenesis of lysosomal organelles complex 1 subunit 6)
- ALDH1A1 (aldehyde dehydrogenase 1 family member A1)
- AP5Z1 (adaptor related protein complex 5 subunit zeta 1)

Low expression (99):
CELSR3 NR1D2 THAP9 ABCA3 MYH2 SETD9 ITGB5 PPP1R3D YPEL5 BCORL1 DST NAAA SLC25A21 FBLIM1 CHST3 LYPD3 PLEKHN1 GPATCH2L ASAH1 OMA1 NRM ZNF395 MARS2 USP20 TM7SF2
ZNF780A ENC1 RETREG2 COL6A6 FBP2 MCOLN2 KMT2B ATG4D FBXO41 ZNF544 ZNF552 ZCCHC10 ADAMTS7 ZNF268 SERBP1 EIF5A2 CLGN RAB30 FUT1 PIK3CD FBXO33 GCNT1 IFIT3 AIFM2 N4BP3
IGFBP5 PPT1 ZNF581 CEBPZOS ZNF124 ARG2 SCNN1A SYT17 CAMK1 UQCR10 NIPA2 REV3L ISL2 ABHD5 ZNF189 CNTNAP1 UQCRH BPTF AMDHD2 TESK1 TYRO3 MEST PRKD3 FGF2 RBP7
HSPBAP1 LSM5 MAN2B2 SAC3D1 CCDC43 NISCH POLR1D RCOR1 TMED4 RPS19BP1 PLEKHB1 SLC16A7 PJA1 ARSD HNF4A RNF139 ZNF646 GRID1 INTS5 IFITM3 ADCY6 PCBP4 CAB39L ARHGAP19

Link: https://pubchem.ncbi.nlm.nih.gov/compound/5311258
